# rescinnamine-2785

Organism: Homo sapiens
Source: Harmonizome dataset CMAP Signatures of Differentially Expressed Genes for Small Molecules
Set type: small molecule perturbation
Association: gene-small molecule associations by differential expression of gene following small molecule perturbation
Measurement: gene expression by microarray

Increased expression (99):
- ABCB9 (ATP binding cassette subfamily B member 9)
- ACBD4 (acyl-CoA binding domain containing 4)
- ADGRA2 (adhesion G protein-coupled receptor A2)
- ANGPT4 (angiopoietin 4)
- ARNT (aryl hydrocarbon receptor nuclear translocator)
- ASIC1 (acid sensing ion channel subunit 1)
- ATRNL1 (attractin like 1)
- BST2 (bone marrow stromal cell antigen 2)
- CBFA2T2 (CBFA2/RUNX1 partner transcriptional co-repressor 2)
- CBX7 (chromobox 7)
- CD1A (CD1a molecule)
- CD22 (CD22 molecule)
- CHAC1 (ChaC glutathione specific gamma-glutamylcyclotransferase 1)
- CMKLR2 (chemerin chemokine-like receptor 2)
- CTSF (cathepsin F)
- CXCL13 (C-X-C motif chemokine ligand 13)
- CYLC1 (cylicin 1)
- CYLD (CYLD lysine 63 deubiquitinase)
- DAPK1 (death associated protein kinase 1)
- DDIT3 (DNA damage inducible transcript 3)
- DDIT4 (DNA damage inducible transcript 4)
- DDX60 (DExD/H-box helicase 60)
- DLGAP4 (DLG associated protein 4)
- DMBT1 (deleted in malignant brain tumors 1)
- DMPK (DM1 protein kinase)
- ERN2 (endoplasmic reticulum to nucleus signaling 2)
- EVA1B (eva-1 homolog B)
- GABBR1 (gamma-aminobutyric acid type B receptor subunit 1)
- GADD45G (growth arrest and DNA damage inducible gamma)
- GPATCH4 (G-patch domain containing 4 (gene/pseudogene))
- GRB10 (growth factor receptor bound protein 10)
- GSK3A (glycogen synthase kinase 3 alpha)
- HADHA (hydroxyacyl-CoA dehydrogenase trifunctional multienzyme complex subunit alpha)
- HECW1 (HECT, C2 and WW domain containing E3 ubiquitin protein ligase 1)
- HFE (homeostatic iron regulator)
- HMGCR (3-hydroxy-3-methylglutaryl-CoA reductase)
- HMGCS1 (3-hydroxy-3-methylglutaryl-CoA synthase 1)
- HS3ST3A1 (heparan sulfate-glucosamine 3-sulfotransferase 3A1)
- HSD17B7 (hydroxysteroid 17-beta dehydrogenase 7)
- IDI1 (isopentenyl-diphosphate delta isomerase 1)
- IFI27 (interferon alpha inducible protein 27)
- IFI6 (interferon alpha inducible protein 6)
- IFIT1 (interferon induced protein with tetratricopeptide repeats 1)
- IFITM1 (interferon induced transmembrane protein 1)
- IL21R (interleukin 21 receptor)
- INHBE (inhibin subunit beta E)
- INSIG1 (insulin induced gene 1)
- IRF4 (interferon regulatory factor 4)
- IRF9 (interferon regulatory factor 9)
- ISG15 (ISG15 ubiquitin like modifier)
- ITGA3 (integrin subunit alpha 3)
- LINC03124 (long independently transcribed non-coding RNA 3124)
- LPIN1 (lipin 1)
- LSS (lanosterol synthase)
- MAFF (MAF bZIP transcription factor F)
- MAGOH2P (mago homolog 2, pseudogene)
- MFSD6 (major facilitator superfamily domain containing 6)
- MSMO1 (methylsterol monooxygenase 1)
- MVD (mevalonate diphosphate decarboxylase)
- MVK (mevalonate kinase)
- MVP (major vault protein)
- MYOF (myoferlin)
- NEAT1 (nuclear paraspeckle assembly transcript 1)
- NKX3-2 (NK3 homeobox 2)
- NUDT18 (nudix hydrolase 18)
- NUPR1 (nuclear protein 1, transcriptional regulator)
- OAS1 (2'-5'-oligoadenylate synthetase 1)
- OAS2 (2'-5'-oligoadenylate synthetase 2)
- ONECUT2 (one cut homeobox 2)
- OPTN (optineurin)
- PCK2 (phosphoenolpyruvate carboxykinase 2, mitochondrial)
- PLA2G3 (phospholipase A2 group III)
- PPP1R15A (protein phosphatase 1 regulatory subunit 15A)
- PRF1 (perforin 1)
- PTCRA (pre T cell antigen receptor alpha)
- RARA (retinoic acid receptor alpha)
- RBP4 (retinol binding protein 4)
- RGS2 (regulator of G protein signaling 2)
- RUNX1 (RUNX family transcription factor 1)
- SCD (stearoyl-CoA desaturase)
- SEMA3B (semaphorin 3B)
- SLC1A4 (solute carrier family 1 member 4)
- SLC2A5 (solute carrier family 2 member 5)
- SLC2A6 (solute carrier family 2 member 6)
- SLC48A1 (solute carrier family 48 member 1)
- SLC7A11 (solute carrier family 7 member 11)
- SLCO4C1 (solute carrier organic anion transporter family member 4C1)
- SQLE (squalene epoxidase)
- ST3GAL5 (ST3 beta-galactoside alpha-2,3-sialyltransferase 5)
- STAT1 (signal transducer and activator of transcription 1)
- TJAP1 (tight junction associated protein 1)
- TRBC1 (T cell receptor beta constant 1)
- TSC22D3 (TSC22 domain family member 3)
- TTC28 (tetratricopeptide repeat domain 28)
- TTLL4 (tubulin tyrosine ligase like 4)
- WSCD1 (WSC domain sialate O sulfotransferase 1)
- ZNF16 (zinc finger protein 16)
- ZNF230 (zinc finger protein 230)
- ZNF589 (zinc finger protein 589)

Decreased expression (98):
NIPAL2, TGFB3, SGK1, ACSF2, STARD13, TRMT61A, MACIR, KCNN4, SUV39H2, LY6D, CWF19L1, GAMT, IL17RB, IFT22, BCOR, ZNF282, NFE2L3, ARHGDIG, RAB30, POR, SERPINA5, TNS2, TRAPPC14, CHKB, STK16,
AAR2, SULT2B1, ROBO1, NPFFR1, RHOBTB2, LZTR1, SLC67A1, PPIP5K1, PIGN, HTR1E, TRMU, SERPINF1, EFNA3, FAM204A, ZNF532, CYP26A1, PDZK1, QSER1, MGC12488, MGA, NOD1, RPS6KA4, DNAL4, ABHD17B, EPN3,
DNAJC24, RTL10, CPPED1, SPINK4, MAP2K3, ASAP1-IT1, SEC61A2, SPRYD7, TMPRSS3, JAK2, NPY1R, TEDC2, E2F8, ZNF492, DUSP2, TRMT13, CEBPA, NRGN, FOXC1, MCOLN1, KDM7A, ZNF665, MSMB, GJA1, AP1S2,
SLC8B1, VEZT, SAYSD1, AKR1C3, EHD3, KRI1, ZNF211, NPY5R, SLC39A7, CEP97, TFAP4, ADGRE5, ACADSB, CROT, RHPN1-AS1, SOCS6, CYP20A1, MUM1, NT5DC3, ARSB, ZNF696, CCNE1, NT5E
